Organism: Homo sapiens
Source: Enrichr library LINCS L1000 Chem Pert
Set type: genes differentially expressed after treatment with a drug or compound
Resource: https://clue.io/

Up-regulated or higher (16):
ACSBG1, ATP2B4, MELK, FOXF1, HESX1, HNRNPH2, BLOC1S1, NOTCH1, BTN2A1, CERS4, PDE4DIP, EIF5A, GHRHR, ALDH6A1, BHLHE40, ME2

Down-regulated or lower (13):
- CHD5 (chromodomain helicase DNA binding protein 5)
- IDS (iduronate 2-sulfatase)
- DDB2 (damage specific DNA binding protein 2)
- BRD3OS (BRD3 opposite strand)
- ID4 (inhibitor of DNA binding 4)
- TAF6 (TATA-box binding protein associated factor 6)
- FERMT2 (FERM domain containing kindlin 2)
- CDKN2A (cyclin dependent kinase inhibitor 2A)
- ID3 (inhibitor of DNA binding 3)
- SULT1E1 (sulfotransferase family 1E member 1)
- CAPN9 (calpain 9)
- HTR3A (5-hydroxytryptamine receptor 3A)
- KNG1 (kininogen 1)

Set: CPC020 VCAP 24H-racepinephrine hcl-10.0
